# Ouabain (Octahydrate)_SW 1271

Organism: Homo sapiens
Source: Harmonizome dataset Tahoe Therapeutics Tahoe 100M Perturbation Atlas
Set type: drug perturbation
Association: gene-drug perturbation associations by differential expression of gene following drug perturbation
Measurement: gene expression by RNA-seq

Ouabain (Octahydrate) perturbation in SW 1271 cell line (Tahoe Therapeutics)

Increased expression (100):
HSP90AA1, WAC, GAPDH, SPAG9, PTMA, NUP58, HSP90AB1, RBM39, HSPA5, CRY1, HSP90B1, NPM1, SLC2A3, DIAPH1, HNRNPU, NAP1L1, CHD1, HSPH1, HSPA8, CXCL8, PKM, ERO1A, RBPJ, TOP2A, ANLN,
ANXA1, QKI, PNISR, UBC, GPBP1, YWHAZ, PABPC1, PUM2, TXNRD1, ARIH1, ECT2, BIRC2, SET, TAF1D, LOC102724023, HSPA9, HILPDA, BIRC3, OXSR1, YBX3, FXR1, LCORL, AHR, RNF145, NFAT5,
PEAK1, MATR3, BCLAF1, NR4A2, GOLGA4, NKTR, CNOT2, ADM, RHEB, SREK1, JMJD1C, NPEPPS, RAB6A, INSIG1, EIF1, NUP153, TRA2A, TFG, CALM2, FOS, ANKRD37, MORF4L1, CSNK1A1, BRD2, YWHAE,
TPX2, HERC4, SEC24A, POTEF, RLF, PER1, MBNL2, SEPTIN7, RAB1A, PDS5B, KTN1, CNOT4, CCNL1, EIF4G2, CTNNB1, TOP1, WDR43, DHX15, EEF2, CAMTA1, DSCAM, GLS2, LDHA, KMT2E, G3BP1

Decreased expression (100):
SMYD3, IMMP2L, RAD51B, ATM, PITPNC1, IGFBP3, MBD5, DNER, PHLDB2, ZBTB20, OSMR, SEMA3A, ATXN1, UACA, FMN1, ZMYND8, FBXL17, SEMA4B, BABAM2, THSD4, TAS2R14, PHF3, ARL15, FBXL7, MACF1,
DPYD, AGAP1, ZC3H12B, TBC1D5, ABL1, GPC6, EXOC4, PRELID2, VCL, CEP290, TGFBR2, FLNB, RANBP17, RORA, PBX3, BASP1, PHF21A, ANKIB1, EFNA5, MYO9A, ITPR2, IGF1R, GBE1, AHNAK, AKAP9,
TMEM14B, BCAS3, NAV2, PHF14, SCAPER, VPS13C, PRH1, FNDC3B, CTNND1, MAPKAP1, NT5E, UTRN, CCDC91, ITGA2, BBX, ACER3, NBEA, ZCCHC7, FMNL2, WWOX, NALCN, ZBTB44, RAD50, CDCP1, DLG1,
LRRC49, EXOC6B, BCKDHB, ARID1B, HLA-C, GNAQ, WDR70, GPHN, ETV6, ANKRD28, IFIH1, SRBD1, STAU2, VPS13B, ASPH, ATG10, PRKN, PPP4R4, NIBAN2, DYNC2H1, HDAC9, KIAA1328, UBE2E2, TTC3, EGR1
